# AC-75-LR63_10uM

Organism: Homo sapiens
Source: Harmonizome dataset NIBR DRUG-seq U2OS MoA Box Gene Expression Profiles
Set type: drug perturbation
Association: gene-drug perturbation associations by differential expression of gene following drug perturbation
Measurement: gene expression by RNA-seq

Dose=10uM, N-(1-benzoylpiperidin-4-yl)-2-chloro-N-phenylacetamide, covalent modifier of catalytic cysteine of pro-CASP8 and pro-CASP10 targeting CASP8, CASP10 (Novartis, 129051185)

Increased expression (255):
MT2A, UPP1, FTH1, HMGA1, HRNR, EIF4EBP1, MFSD2B, SSR3, BEST1, PSMD2, FTL, MMP3, TGM2, TUBB6, TXNRD1, SMAGP, SQSTM1, TOMM5, STOML2, PPIF, VGF, ADRM1, MMP10, CTSB, CLIC1,
SLC25A21, GRINA, SYTL3, SNU13, SLC1A5, OCIAD2, PFDN2, KIFC3, HMOX1, FXYD5, COTL1, GSTO1, SLC3A2, ATF4, FOXD1, MYEOV, ETV4, SPRR2A, SRMS, TRIB3, GLRX, TMEM147, SCG5, NOP16, ARHGAP22,
RPS19BP1, NPM3, SH3BGRL3, KISS1, EBNA1BP2, ZNF593, AIFM2, PYCR1, SLC25A37, SRXN1, IMPDH1, ETV5, TIMP1, ITM2C, ITGB5, LBHD1, MRPL12, KCNMA1, LRRC59, MAP2K3, AAMP, LSM10, SHMT2, CD44, MT1H,
MRPS2, MORF4L2, CAPN2, TAC4, LAMA1, IMP4, C11orf68, NAV3, TPD52L2, NDUFAF8, PSMA7, SPNS1, G0S2, PRELID1, IRAK1, MAP1LC3B2, DNMBP, YBX3, CCND2, CLMB, OSGIN1, TXN2, BOLA3, KRT34, MAFG,
SEC14L3, PLPP2, YKT6, KRTAP2-3, AUP1, SPHK1, NOC2L, CD40, DESI2, ALPL, MOGAT1, CDC123, SPRR2D, BOP1, PDCD5, MED10, HM13, HSPA8, CISD1, ELOA, TMED9, TRIM16, DNPEP, HPCAL1, NEDD4L,
MRPL36, ATP1A4, TPST1, ANKRD11, PHC2, LPXN, FOSL1, ITGA2, RNF145, ESM1, MRPS18B, CAPN15, CLUH, FARSA, PFN1, LETM2, FUS, NUDC, KRT15, MRPL24, PSMB7, RPL4, PXDN, COMT, SH2D5,
RHOG, CORO1C, EIF3C, MYC, BOLA2B, NOP10, SLC52A2, PLAU, CIAO1, SLC19A1, DDX56, EMC3, PHB2, SHC1, PISD, ALG3, SEC61A1, IFRD2, EIF5B, NME1, DNAJC5, AK2, HKDC1, SEPTIN9, ATP5MC2,
ANOS1, DCLK1, TFE3, FGF5, E2F4, OXLD1, RAB5IF, SLC43A3, SDC4, NLRP3, POMP, SERP1, YDJC, RFTN1, NPDC1, TRIML2, PITHD1, SRPRB, EIF3B, TRMU, NOL12, BLVRB, NQO1, CXXC1, CASP4,
HMOX2, SLC7A11, FHOD1, GPATCH4, EFHD2, TSR3, SLC7A5, RPP21, TXNL4B, NETO1, KLHL21, MYDGF, EEF1AKMT4, ATP6V0E1, HLA-E, SYP, CD59, RSL1D1, MYCT1, PSMD13, PARP8, CHAC1, EVA1A, CDC42EP1, SYPL1,
MAPKAPK3, NOL6, NOP56, ARPC2, PRNP, TIMM13, VCP, PDCD2, ESRRA, URGCP-MRPS24, SMIM20, RABEPK, FRMD6, TXNDC5, TIMM9, GPAT3, ISG20, CALB2, CST3, MDGA1, KIF1A, MRPS25, CYP4F11, BCAP31, PUS1,
OSBP2, DCTPP1, CCN2, CACNA2D4, SCO2

Decreased expression (360):
TMSB4X, TPM1, CRYAB, HSPB1, KRT17, PDLIM1, SMIM29, TNNI3, PHPT1, TNNT2, MCM7, EDN2, SLC12A7, MAGED1, DNAJB2, PAFAH1B3, SSC4D, MFAP2, GPX1, RBP1, CLPTM1L, CENPM, DHRS2, C1orf198, LOXL4,
HAPLN1, KRT81, STMN1, MDK, FOXS1, POLR2L, CXCL14, CRABP2, JPT1, PCOLCE, CPA4, SEMA3B, GADD45B, CLIC3, PDXK, DYSF, RRM2, CNN1, KRT80, WNT6, SYNPO, MAB21L4, WNT11, ANXA8L1, UNC13D,
IGFBP5, COL1A1, RARRES2, CKB, ALOX5, SERPINH1, KRT75, AP1M2, GPC1, GSN, TMEM37, CD70, FOXO6, CLDN4, MMP24, APOBEC3B, GSDMD, CALM2, TUBB4B, TUBB, LGALS1, CSDC2, OLFML3, BMP4, FDXR,
TNS3, MXD3, ABLIM1, KRT8, ROGDI, HR, COL16A1, ID1, CLU, MINDY4, GLIPR2, ALDH3B1, GSTM4, LAMTOR4, COMTD1, MAGED4B, NPC2, RPS16, DDB2, MAGED2, PCLAF, PTRHD1, TK1, NDUFA2, MAF,
NPPB, TAGLN, LRRN1, KLC3, LAMA5, BIRC7, IDH2, SCX, S100A10, CALR, CRIP2, APLP1, TUBB2B, SOCS1, FSTL1, ANXA2, TNNT1, TCP11L1, PHLDB1, NME3, SPARC, FOLR2, HSD17B4, GABARAP, GAMT,
KREMEN2, LIMS2, JUND, RNF187, TMEM160, SYNGR3, RPS9, MXRA8, CDK2AP2, RPS28, BIRC5, DNAJC1, HES6, ERG28, EHD2, F2R, ENO2, SERPING1, LMCD1, TCF25, GPX4, ZNF90, MISP, C12orf57, UBB,
RPS3, CACFD1, SDR39U1, C5orf46, CCDC24, TIMP2, GPR162, BMP5, ARHGEF40, RRAS, MKI67, RASSF4, TMEM106C, MOV10, GAS6, SLC22A17, EPS8L2, ETHE1, TGFBI, HSPA1A, RHOBTB3, ANXA10, PDZD2, WDR54, DTYMK,
SPTB, SNRPN, MARCKSL1, ZNF467, PIKFYVE, TP53I11, EVL, C1QTNF12, PALM, RPL13A, METRN, KIF20A, CNPY4, RIPOR2, KRT14, SNRPA, EDIL3, C19orf81, SPTAN1, LONP1, TINAGL1, NFIB, ENC1, RASGRP2, COX8A,
RABAC1, RASA4B, SOX4, CTDSP1, LRIG1, MYL6, ZDHHC12, NUDT16L1, METRNL, HBP1, NREP, RPL28, DDTL, HDAC5, ASMTL, ISG15, PDK2, CARHSP1, SELENOM, CIRBP, COX4I1, NXN, HCFC1R1, NPPC, RPL18,
FAM111A, DDAH2, UQCRC1, TCEAL2, RPS10, LMNB2, ADGRG1, AP2A1, DCTN3, MN1, PTTG1, RAB11FIP4, ECI1, NDUFB11, FXYD6-FXYD2, TCEA2, P4HA2, TCF7L1, FBXO2, PTK7, DNAJC8, RPS4X, MYL9, CPNE1, DIPK1B,
SIVA1, ATP5MF, KIF22, PTOV1, PLCXD1, TP53I3, VPS72, S100A4, HRCT1, CMTM3, CDKN3, ZCCHC24, C1QL1, C1QTNF2, THRA, CGB8, ELOB, ANAPC11, RPL18A, PSMB9, UACA, MIEN1, MSLN, C11orf96, STARD10,
IMPA2, CDCA3, SH3D19, RPS5, LSR, RPS19, CDKN1C, SLC25A1, PLCD1, NOTCH3, CTNND1, TRIP6, PPP1CA, LOXL1, NAT14, RECK, MYBL2, MRPL33, LMO1, SYNGR1, SOAT2, MBLAC1, LDLRAD4, DISP2, TMEM256,
CALM3, CDKN2D, HMGB2, ROMO1, LAGE3, VASN, DCXR, PLEKHG4B, TIMP3, WNT10A, DDIT4, C19orf33, MUSK, ERBB2, COL18A1, ARVCF, ASIC1, AP2M1, NUDT14, CDC25C, PCLO, FADS2, RPS21, STRA6, MAMDC4,
BIK, RPL30, PSME1, HIRIP3, CNN3, RAB26, S100A3, MUC3B, RPS29, ACKR3, RPS27L, SDC2, PLCE1, C1orf53, CNN2, SPAG5, DMAP1, UPF3A, IMPDH2, FDFT1, FZD2, COX7C, KCNMB4, SLC33A2, ANKRD2,
PIF1, NASP, CXXC5, TFDP1, THOC6, RPL11, SLC29A4, GP6, ADGRB2, PPM1D

Link: https://pubchem.ncbi.nlm.nih.gov/compound/129051185
